Organism: Homo sapiens
Source: Enrichr library LINCS L1000 Chem Pert
Set type: genes differentially expressed after treatment with a drug or compound
Resource: https://clue.io/

Up-regulated or higher (77):
- ENPP1 (ectonucleotide pyrophosphatase/phosphodiesterase 1)
- CAPZB (capping actin protein of muscle Z-line subunit beta)
- ZWINT (ZW10 interacting kinetochore protein)
- AK2 (adenylate kinase 2)
- CCL18 (C-C motif chemokine ligand 18)
- CLASP2 (cytoplasmic linker associated protein 2)
- CLTA (clathrin light chain A)
- CBFA2T2 (CBFA2/RUNX1 partner transcriptional co-repressor 2)
- ADH5 (alcohol dehydrogenase 5 (class III), chi polypeptide)
- DLGAP4 (DLG associated protein 4)
- ZXDB (zinc finger X-linked duplicated B)
- FRY (FRY microtubule binding protein)
- CHMP2B (charged multivesicular body protein 2B)
- GNB5 (G protein subunit beta 5)
- IL13RA1 (interleukin 13 receptor subunit alpha 1)
- ANAPC5 (anaphase promoting complex subunit 5)
- CBLL1 (Cbl proto-oncogene like 1)
- GMFB (glia maturation factor beta)
- ASS1 (argininosuccinate synthase 1)
- DLGAP1 (DLG associated protein 1)
- EPPK1 (epiplakin 1)
- GPR12 (G protein-coupled receptor 12)
- STK10 (serine/threonine kinase 10)
- DEFB1 (defensin beta 1)
- DSG2 (desmoglein 2)
- CFAP45 (cilia and flagella associated protein 45)
- CDC14A (cell division cycle 14A)
- PRAF2 (PRA1 domain family member 2)
- MSH6 (mutS homolog 6)
- CDH3 (cadherin 3)
- CIZ1 (CDKN1A interacting zinc finger protein 1)
- TRIM13 (tripartite motif containing 13)
- CACNA1D (calcium voltage-gated channel subunit alpha1 D)
- GHR (growth hormone receptor)
- CLPX (caseinolytic mitochondrial matrix peptidase chaperone subunit X)
- ZXDC (ZXD family zinc finger C)
- CHRDL1 (chordin like 1)
- TMEM230 (transmembrane protein 230)
- CCL8 (C-C motif chemokine ligand 8)
- C2CD5 (C2 calcium dependent domain containing 5)
- BATF (basic leucine zipper ATF-like transcription factor)
- MRM1 (mitochondrial rRNA methyltransferase 1)
- CA12 (carbonic anhydrase 12)
- KNG1 (kininogen 1)
- EP400 (E1A binding protein p400)
- HLA-DRA (major histocompatibility complex, class II, DR alpha)
- CIAPIN1 (cytokine induced apoptosis inhibitor 1)
- KIAA0753 (KIAA0753)
- CDC20 (cell division cycle 20)
- ASB4 (ankyrin repeat and SOCS box containing 4)
- NAXD (NAD(P)HX dehydratase)
- NOTCH1 (notch receptor 1)
- GNAI3 (G protein subunit alpha i3)
- CDK2 (cyclin dependent kinase 2)
- NAV2 (neuron navigator 2)
- ANP32E (acidic nuclear phosphoprotein 32 family member E)
- CELF2 (CUGBP Elav-like family member 2)
- ERG28 (ergosterol biosynthesis 28 homolog)
- CACYBP (calcyclin binding protein)
- DNAJC9 (DnaJ heat shock protein family (Hsp40) member C9)
- KXD1 (KxDL motif containing 1)
- ZWILCH (zwilch kinetochore protein)
- CLN5 (CLN5 lysosomal BMP synthase)
- CEP72 (centrosomal protein 72)
- CDC14B (cell division cycle 14B)
- BTBD2 (BTB domain containing 2)
- GMNN (geminin DNA replication inhibitor)
- APMAP (adipocyte plasma membrane associated protein)
- KBTBD11 (kelch repeat and BTB domain containing 11)
- HMGXB4 (HMG-box containing 4)
- CPNE6 (copine 6)
- CYP2W1 (cytochrome P450 family 2 subfamily W member 1)
- CDK4 (cyclin dependent kinase 4)
- FRS2 (fibroblast growth factor receptor substrate 2)
- ARHGAP28 (Rho GTPase activating protein 28)
- ELP4 (elongator acetyltransferase complex subunit 4)
- CHRND (cholinergic receptor nicotinic delta subunit)

Down-regulated or lower (30):
- PKLR (pyruvate kinase L/R)
- ATP2B2 (ATPase plasma membrane Ca2+ transporting 2)
- PHC1 (polyhomeotic homolog 1)
- BLOC1S1 (biogenesis of lysosomal organelles complex 1 subunit 1)
- FKBP14 (FKBP prolyl isomerase 14)
- TIMM10B (translocase of inner mitochondrial membrane 10B)
- WSB2 (WD repeat and SOCS box containing 2)
- CASP1 (caspase 1)
- SH3BP5 (SH3 domain binding protein 5)
- NALF2 (NALCN channel auxiliary factor 2)
- TIMM9 (translocase of inner mitochondrial membrane 9)
- CAPN10 (calpain 10)
- STX4 (syntaxin 4)
- ADAM17 (ADAM metallopeptidase domain 17)
- EID1 (EP300 interacting inhibitor of differentiation 1)
- CACNA1I (calcium voltage-gated channel subunit alpha1 I)
- AGK (acylglycerol kinase)
- LPGAT1 (lysophosphatidylglycerol acyltransferase 1)
- CYB5B (cytochrome b5 type B)
- ABCA5 (ATP binding cassette subfamily A member 5)
- CALU (calumenin)
- ADAM3A (ADAM metallopeptidase domain 3A (pseudogene))
- PTPN21 (protein tyrosine phosphatase non-receptor type 21)
- FOXG1 (forkhead box G1)
- CADM4 (cell adhesion molecule 4)
- DDOST (dolichyl-diphosphooligosaccharide--protein glycosyltransferase non-catalytic subunit)
- DNAJC1 (DnaJ heat shock protein family (Hsp40) member C1)
- DCT (dopachrome tautomerase)
- HESX1 (HESX homeobox 1)
- AHNAK (AHNAK nucleoprotein)

Gene list: CPC006 A549 24H-BRD-K45399554-10.0
